Gene set: Atrazine
Species: Homo sapiens
Database: Enrichr library LINCS L1000 Chem Pert Consensus Sigs
Set type: genes differentially expressed after treatment with a drug or compound
Resource: https://maayanlab.cloud/sigcom-lincs/#/Download

Up-regulated or higher (248):
FRMD4B, CRK, RNF138, TFPI2, COL10A1, PDZK1, ARHGEF6, GRAMD1C, MUC16, CHL1, RAP1B, GAS1, RUNX3, PROM1, POSTN, STK17A, KRT19, RPS26, PLEKHB1, SLC39A8, GSTK1, RUNX1, SLC1A1, KLF2, TGFBR3,
LEFTY1, MYRF, ACTA2, TCN1, SMAGP, FAM168A, HOXC6, PIP5K1B, TACSTD2, EPB41L1, SLC2A10, HIP1, KRT8, SEL1L3, SERPINA5, TNFSF13, INAVA, CD200, GUCY1A1, SHLD2, JADE2, CX3CR1, CCN2, FPGS, RNASET2,
TOMM20, CXCL8, PRR5L, CLEC11A, EGR2, FA2H, GPR17, CSPG5, PTPRD, NRN1, LY6E, CD14, CYCS, BMP7, FBP1, SLC46A3, TNFSF10, ISYNA1, CBFB, ELF3, MS4A6A, PDP1, MUC4, SHMT1, RSAD2,
CXCL12, CYBA, SLC37A4, TMEM255A, JMJD6, TRIM22, VCAN, RBM34, PNMA2, ABHD11, FOXC1, SPARC, AKAP7, TRIM14, TPK1, PPP1R1A, TRIB2, MRPL12, PTPRC, RARRES1, CEACAM5, SERINC5, BHLHE41, CHST15, TUBB6,
MUC2, ACAT2, S100A10, DENND1B, CCNB1, AEBP1, LYZ, PLLP, GOLGA8H, TYROBP, PHF20, CRIP1, RPS4Y1, CXADR, HCLS1, ITM2C, LMCD1, SLC4A4, PYCARD, CCL2, PNMA8A, IFIT1, ZMAT3, CLDN7, IFI44L,
EPCAM, CA2, MAMLD1, NT5E, PFKP, CTSS, ALDH5A1, NOTCH2NLA, LAT2, PBLD, GNAS, CCNG1, DEFB1, CLDN10, TFDP1, SYNE2, PTGIS, SMARCA2, AOC1, RARRES2, NKX3-1, EZR, CLDN3, MXRA7, AHNAK,
DCK, NUDT4, SPAG4, PPP1R16B, DACT1, SH3BP4, TMEM47, ATP5MC2, NAAA, HERC5, PRDX2, ATP10A, THBS2, MXRA5, CTSO, IFIT3, ENC1, EIF1AY, PDE9A, SAMHD1, AKAP12, ELK3, GNPTAB, ST14, DAPK1,
UBE2G2, MMP7, TRIP6, SLC44A4, IFIT5, LYPLA1, COX5A, HS3ST1, MDK, PTPRE, CPVL, CDKN1A, PODXL, STUB1, FAM149A, FEZ1, TSPAN1, OLFM4, IFI16, DIPK1A, CARD10, ASRGL1, F2RL1, PFKL, PLAAT3,
GLDC, KIAA0040, CH25H, IQGAP2, PTGER4, UGCG, CTBP2, LY75, SPON1, TM9SF3, SCAF11, FABP7, STK10, TFF1, KCTD12, CSNK1A1, PLAT, SORL1, LAPTM5, PAK1, QKI, ADO, KCNJ16, RNF128, LMO2,
KDM5D, RAB15, TSPAN8, SPINK1, GPRC5B, CASP10, CFI, SATB2, C7, PTS, MFAP3L, RNF130, TDRD7, TMPRSS4, FOXG1, EEF1A2, CDC14B, EHD3, BICC1, UGT8, MYBL1, NDUFC1, ZNF395

Down-regulated or lower (238):
ABCA3, ABLIM3, ACAA1, ACKR1, ACOT9, ACTC1, ADAM9, ADGRE1, AKR1B10, AKR1C1, AKR1C2, ALDH1A1, ALDH3A2, ANK2, APOB, APOBEC3B, ARG2, ARHGAP29, ASNS, ATP11B, ATP6V1D, BCAT1, BCL2A1, BDKRB1, BMP2,
CALML3, CAV1, CCL20, CCNB2, CD55, CD59, CDC25B, CDSN, CGA, CHAC1, CHI3L2, CHRNA3, CITED2, CLCA2, CLIC2, CLU, CNN3, CNPY3, COCH, COL4A5, CPA3, CRCT1, CRELD2, CRLF1, CSRP1,
CTH, CXCL13, CXCL9, CYB5A, CYB5R1, CYP1A1, CYP1B1, CYP4B1, DCLK1, DDIT3, DDIT4, DERL2, DIO2, DKK1, DLK1, DMPK, DNAJB9, DUOX1, E2F2, EIF1B, EIF4EBP1, EMC3, EREG, ERH, ERLIN2,
ETS2, EXT1, FBN2, FGG, FLRT3, FTH1, G3BP1, G6PD, GABRE, GBE1, GRIA2, GSTT2, GULP1, HBP1, HMG20B, HOPX, HP, HSD17B6, HSPB6, HYOU1, IDO1, IFRD1, IGF2BP3, IGFBP5, IGHMBP2,
INSM1, ITGA10, IVL, KCNG1, KCNK3, KDM1A, KLF7, KRT1, KRT16, KRT17, KRT6A, KRT6B, KRT81, L1CAM, LAMP3, LGALS8, LMO3, LMO4, LPAR1, LPL, LRRC17, LSM1, MALL, MANF, MCFD2,
MCOLN1, MCTP1, MEOX2, METTL22, MLH1, MMP9, MPP1, MTUS1, MYL4, NAV2, NDRG1, NEFH, NEFM, NETO2, NKX2-1, NMNAT2, NPY, NTS, NUPR1, ODC1, P3H2, PCK2, PCLO, PCOLCE2, PCP4,
PCSK2, PDE2A, PDGFRL, PEG10, PFN2, PGC, PGD, PHGDH, PI3, PITX2, PKD1, PKP1, PLOD1, PLPP3, PLS3, POLR1D, PPIB, PPP1R15A, PRG2, PSAT1, PSPH, PTP4A1, RAB38, RBX1, RHCG,
RIN2, RND3, RNF167, ROBO1, RPL10, RPS5, RRAS, RTN2, S100A12, S100A7, S100A9, S100P, SDC2, SELENBP1, SERPINB2, SERPINB7, SERPIND1, SFN, SFTPA2, SFTPB, SFTPC, SFTPD, SHC1, SHOX2, SLC16A1,
SLC7A11, SLIT2, SNAP25, SPARCL1, SPINK5, SPRR1A, SPRR1B, SPRR2B, SRD5A1, SUPV3L1, TBX2, TBX3, TENM3, TFE3, THBD, TIMM22, TM4SF1, TMEM158, TMEM45A, TNC, TNFRSF21, TPSAB1, TPSB2, TREM1, TRIB3,
TSC22D1, TSPAN7, UBB, UBR4, USP7, VEGFA, VEGFC, VTN, XBP1, ZNF211, ZNF532, ZNF586, ZNF750
